Gene set: ADCK1
Species: Homo sapiens
Database: Harmonizome dataset LINCS L1000 CMAP CRISPR Knockout Consensus Signatures
Description: aarF domain containing kinase 1.  (NCBI Entrez Gene Database, 57143)
Link: https://ncbi.nlm.nih.gov/gene/57143
Set type: gene perturbation
Association: gene-gene associations by differential expression of gene A following perturbation of gene B
Measurement: gene expression by L1000 assay

Increased expression (250):
PCNA, CFD, NPY1R, GAS1, SCGB2A2, TFF3, SLC30A1, KRT23, VDAC1, CLU, G0S2, PBX1, SFRP1, FABP4, IGFBP5, CD9, CASP2, C7, TBX3, HNRNPL, TYMS, SERPING1, SLC24A3, OLFM1, MYBL1,
HMGB1, SLCO4A1, AGTR1, RARRES1, TMT1A, C1R, CLEC11A, ADCY9, ELANE, SELENBP1, FBXO21, HOXC6, GNA11, ADIRF, HSD11B1, MMP9, PPARG, EIF2S3, KCTD3, NFIB, CELSR1, PCSK6, TOB1, VPS28, TFF1,
SLC39A6, TNC, SERPINE2, SELENOP, UAP1, CYP2A6, DCPH1, TMX4, MT1G, LY6E, TAGLN, PCLAF, CPS1, TBL1XR1, AMIGO2, IGFBP4, KRT17, SORBS1, SCUBE2, WT1, PTP4A2, TACSTD2, ZMYM2, IGF1, MICU2,
SCGB1D2, NR2F2, PDE2A, HHEX, ACAT1, APLP2, MAP7, SEPTIN7, SH3BGRL, ADIPOQ, ACKR1, NTS, IFITM1, KIF20A, MT1H, MTCL1, COL6A2, KRT8, MS4A3, STT3A, RFC5, ARHGAP29, SAP30, CENPE, CXCL12,
GUCY2C, WWP1, LUM, CCL21, NUTF2, HELLS, ALDH7A1, CTSG, COMP, CRISPLD2, EFHD1, ZNF217, RIN2, PDLIM3, ANPEP, PRKCI, TYROBP, CTNNAL1, GATA2, NNMT, CLC, PRKAR2B, CFH, PSPC1, HBD,
GRIA2, TIMP1, MCM6, CTSW, ASPM, RBBP8, TBC1D9, DNAJA3, CDC7, COL14A1, ZFC3H1, DPYSL3, CROCCP2, PMP22, SORL1, TRPS1, PLIN1, CA12, NAT1, AZU1, PLTP, FERMT2, PDIA4, C1S, PLP2,
ADARB1, LSM5, ZNF532, PPP3CA, TMEM158, KANK1, ITSN1, FUBP1, MTARC1, TBL1X, MT1F, APOD, PXDN, GUSB, RTN3, GREM1, ADAM9, SEMA3C, GREB1, TNFSF13B, CAV1, CYTL1, DPT, KIF14, GAL,
FGFR2, SCRIB, AFG2B, CRIP1, EIF1AY, PLAU, TPD52, PPP1R1A, HMGN5, IGFBP2, PAXIP1, ESR1, PURA, RRS1, PAX5, GLUD1, KRT18, DIXDC1, SCD, GOLGA8A, MT1X, DHCR24, GPAA1, STAB1, HGF,
GNE, MGLL, TAPBP, ZBTB16, PKP2, NFYB, NUSAP1, FBLN1, HMGB3, LYZ, PDE10A, NTRK2, DLX2, PNISR, CDS2, KDM5D, COL6A1, OBSL1, SLC35D1, MSANTD2, TMEM45A, LAMA5, PTCH1, EREG, RPS6KA5,
CHRDL1, ANKS1A, HEPH, HEATR1, ANKRD11, ARHGEF40, PDIA6, NELL2, GSTT1, KIF15, GRB14, EFEMP1, GINS1, SIK3, CD320, CYP2B6, RTN2, MT1HL1, ICMT, OGT, SLC22A1, KIF11, KANK2, KLF13, DNMT1

Decreased expression (249):
UCHL1, HSPA1A, CLEC2B, EMX2, LAMP3, FABP7, DEPP1, PROM1, IFIT1, IFI44L, IFI44, GNAS, MVP, RGS1, GUCY1A1, TNFSF10, ZIC1, PPP1R15A, PTGER4, CHST2, PAK1, XIC, TYRP1, CCL20, AKR1C3,
AP1S2, PNMA2, ARHGEF3, PCSK1N, CEMIP, JUNB, DAPK1, HDAC9, HPGD, NQO1, IFI27, MAL, EXT1, GPNMB, NEDD9, PEG10, TUBB2A, LGALS9, DNAJB1, HSPA6, EPHX1, AAMDC, SPATS2L, LY96, SELL,
TIMP2, ATF3, KLF4, SERPINA3, CLEC7A, BAMBI, LGALS2, SLC7A11, PON3, USP18, EDN1, RFC2, UBE2L6, MOXD1, ARHGAP15, TAGLN2, SPINK1, CXCL8, CHI3L2, HEY1, CXCL10, MLF1, TLR7, GIMAP6, CX3CR1,
LAMA4, CXADR, ANKRD10, FOLR1, OAS2, ANGPT1, ICAM2, QPCT, HERC6, GYPC, TMC5, CCNB1IP1, PRUNE2, NRCAM, IFIH1, FOXG1, IFT20, CTSE, FMO2, LPAR6, RGS3, NDFIP1, IER5, FAM117A, IQGAP2,
VPS37B, SLC47A1, GIMAP4, UQCRH, SLC7A7, PLLP, TBX2, TOX, MEF2C, BEX1, CCN3, VAMP5, EIF3D, TDRD7, PLEKHB1, HSPB1, FAM30A, MAGED1, ETFB, SLC12A7, AHR, ZFAND5, GCNT3, PRMT1, IL13RA2,
SFTPD, TUBA4A, LGMN, FOSL2, TUBB2B, RIPOR2, EPAS1, MX1, SST, ARSL, OXA1L, PIEZO2, PLAAT1, CTNND1, RRAGD, ZC2HC1A, C1orf54, CD48, SCG5, HLA-A, CD59, TDO2, ZNF331, RAB15, GARS1,
WARS1, FCGBP, MRPL40, ARFIP2, IFT27, IFIT3, P4HA2, CEBPG, NR4A3, BEX4, DHDDS, RNASET2, EGFL6, AMDHD2, SFTPC, PIP5K1B, RAB5C, HSPA2, NKX2-1, SULT1C2, MSRB1, SH3TC1, TWIST1, RAB11FIP1, CD34,
CDH6, IFT57, DYNLL1, RPL36, UBE2S, STXBP6, VGLL4, CASP1, KLF9, GASK1B, CYB561, CLDN10, GPR183, ABLIM1, RBM42, SPATA20, TCEAL9, RPL35, AKR1C2, RNF128, G6PD, NR4A1, SYT11, SLC67A1, PARP12,
ISG15, SFTPB, SLC25A6, KCNS3, BTG3, NEU1, PSMD3, HPGDS, GPC4, MDK, SLC15A2, TRAF4, AKR1B1, B9D1, PLEKHO1, RGCC, B4GALT6, SLC25A46, GPC3, TNNC1, PADI2, EIF4E2, RTP4, FAR2, RADX,
RGS10, CTSH, SELENOW, RPL26, NDUFA9, ANK3, PMM2, CXCL2, ENTPD1, APBB1IP, ACP6, COX6B1, NR4A2, GALNT14, DKK1, KIF1A, ABHD2, SERPINB6, EPS8, DUSP2, TMEM176A, KLF2, GLRX, HPCAL1
